# Cell-essential genes in BT-549

Organism: Homo sapiens
Source: BioGRID ORCS
Library: Avana (CRISPRn, knockout, Cas9)
Format: Pool, negative selection
Genes scored: 17670
Analysis: CERES
Hit criterion: Score.2 (FDR) < 0.05
Study: Meyers RM (2017), PMID 29083409

To identify gene hits at an FDR < 0.05, ORCS estimated FDRs for the CERES Avana dataset using customized gold-standard positive and negative sets of genes. The custom positive set included genes essential in at least 90% of cell lines in both the CERES Avana dataset (PMID:29083409) and the 10 lines included in Bertomeu et al. (PMID:29038160). The custom negative set included genes essential in zero cell lines from one of the two datasets and in <=10% of the other dataset.

Hits (1985):
PSMB3, RAN, PSMD7, PSMA6, SNRPD1, CCT3, PSMA1, SNRNP200, YARS1, EIF2S1, GINS2, PSMA3, SMU1, MASTL, SARS1, PAFAH1B1, POLR3A, KPNB1, VPS25, LSM2, RPL37, PSMB5, PSMD14, PHF5A, DYNLRB1,
SS18L2, POLR2L, RPL12, MYC, UTP4, TBC1D3C, ATP6V0C, BUB3, ETF1, WEE1, TRMT112, AIRIM, SNRPF, PRPF19, RFC3, EEF2, ESPL1, CDC123, DBR1, NEDD1, TUBB, UBTF, ANKLE2, PSMA5, SF1,
SF3A1, CDK7, SNRPB, RPL4, RRM2, SNRPA1, NUDT21, DONSON, ATP6V1F, RPS13, PDRG1, CHEK1, VCP, RSL24D1, RPL27, DTYMK, PPWD1, RPL23, POLD3, PSMA2, CDC45, DPAGT1, INTS11, FARSB, DDB1,
KIF11, POLR2E, CDK1, XAB2, SNRNP25, CDC16, RPS11, RPS20, RUVBL1, AARS1, EIF3A, LYRM4, POLR3H, RPL18, POLR2I, POLR1C, CCT4, ATP6V1B2, PRPF8, MAK16, LTO1, CLTC, SF3B3, ALG11, SBDS,
RRM1, KARS1, POLR2J, PFDN2, LRR1, RNGTT, RPL11, CHAF1B, RPS15A, WDR43, PSMB4, RFC2, MIS18A, MMS22L, SRSF2, HSPA9, PUF60, AURKB, ACTR1A, CIAO1, LUC7L3, PRC1, CHMP6, TXNL4A, GUK1,
RPP21, TCP1, RNPC3, SNU13, GGPS1, SPC24, KIF18A, TAF1C, PRELID1, U2AF1, NSF, CDC5L, SNRPD2, UBL5, CDC23, PSMB6, ACTL6A, UTP15, CENPN, WDR18, EIF2B3, RPS6, HNRNPK, DDX49, POLR2A,
COPB1, FAU, XPO1, CDC27, RABGGTB, RPLP2, NELFB, NEDD8, CLNS1A, TARS1, DTL, TSR1, PCNA, ISCU, ATP2A2, TRNT1, COPB2, DNAJC17, ANAPC11, RPLP0, TIMELESS, SMARCB1, SOD1, YRDC, RPS16,
WBP11, RACGAP1, DHX37, NCBP2, SF3A2, DCTN5, ATP6V1A, MTOR, RACK1, EIF4A1, ARL2, NIP7, POLR3K, EXOSC8, METTL14, RPL14, USP5, DDX55, PRPF38A, SRP54, RPS29, PWP2, GTPBP4, PMPCA, POLR1A,
CKAP5, SF3B4, TUBGCP2, CWC22, GINS1, BUB1B, SNAPC5, TUBG1, SF3B5, SRSF3, NARS1, NACA, NFS1, POLR3B, TXN, SDE2, ELP6, SF3B1, RPL18A, RPL9, MCM5, PPP2R1A, PRPF31, RABGGTA, CCT2,
HAUS5, MARS2, SNRPE, MCM7, POLE, TRAPPC3, ELOB, MED8, PSMA4, OSGEP, CDCA8, RUVBL2, CARS1, PDCD2, BIRC5, ATP1A1, HAUS1, TUBA1C, TINF2, RRP12, DDX47, ANAPC4, RPS9, SAE1, GSPT1,
YJU2, EIF4A3, RPL24, ZPR1, PLK1, MTREX, RCC1, COPA, NOP58, PSMD4, SRBD1, HDAC3, TONSL, SRSF7, EIF5, ELP5, ALDOA, DHDDS, NHLRC2, COPS6, DYNC1I2, IARS2, POLR2B, HYOU1, TTC27,
PSMD13, ARMC7, NUP85, RPL19, CDIPT, PPP1R12A, PSMA7, RPA1, TIMM10, DUT, RPL3, SNRPG, POLE2, BUD23, NAA50, TBC1D3H, CIAO3, DDX10, TOP2A, RPL7, EIF3CL, MTBP, SRP14, DNM2, PRMT1,
RPL17, RPS17, NOP2, DYNC1H1, COPG1, RPL31, GAPDH, GPN1, FBL, LONP1, GPN2, DHX15, IARS1, USP36, METTL16, MARS1, SMC2, CPSF4, NAA15, ANAPC2, URB1, XRCC6, RPL10A, HNRNPC, ECD,
RBM22, ZBTB11, CDC7, SON, PRIM1, SLC39A7, CRCP, CENPK, NUP93, DDX54, TRIAP1, YKT6, MCM2, TRRAP, MED11, RBM8A, ATP6V0B, SAP18, POP5, ORC6, PRPF6, LSM7, SPOUT1, PRMT5, WDR74,
ECT2, CSE1L, WDR75, SEC61A1, RPL7A, VRK1, PAK1IP1, RPS24, ITGAV, NUP133, SMC3, CHMP2A, EIF3I, TFRC, SSU72, EIF1AD, YARS2, KRR1, BUD31, INTS3, SNAPC1, PPP4C, NOC3L, FERMT2, CENATAC,
NCAPD3, ELP3, PPA1, PSMD3, SF3A3, ERH, PKMYT1, LSM8, MCM6, TARDBP, MRPL21, ATP6V1G1, PSMD6, SNRNP35, CLP1, NUP43, HINFP, SNW1, RBM14, RPS27A, FCF1, SFPQ, MVK, SGO1, TANGO6,
EIF2B2, CNIH4, PSMC3, PCBP1, CSNK2B, TOMM22, HSPD1, SBNO1, ISY1, TNPO3, RBBP6, SKP2, ABCE1, COPS5, TRAPPC1, ZMAT2, BANF1, TEN1, DDX41, EIF3G, COG3, INTS9, IMP4, PHB1, SYS1,
DMAP1, CTU2, RSL1D1, COPZ1, SCFD1, CDT1, DDX56, CIAO2B, ARIH1, CCNA2, TBCB, ZNF830, RPS3, RAE1, UBR4, NUTF2, GPN3, PELP1, CAPZB, SNRPC, CPSF1, NOL10, VARS1, POLR2C, HARS1,
GTF2B, WDR55, RTCB, AFG2B, ARCN1, ALG1, ELP1, TUT1, LSM6, INCENP, SMNDC1, SAP30BP, BORA, RPS28, RPTOR, NAT10, HSD17B12, RPL32, POLR2D, BANP, CENPW, SF3B2, ALG2, SEC13, NMD3,
ANAPC1, PHB2, QARS1, RFC5, CDC42, PGS1, RPL8, MDN1, EIF2B1, TRAPPC11, RPL27A, TOP3A, PSMG4, EPRS1, NCAPG, PSMC5, EFTUD2, AP2S1, NPLOC4, CCT8, UQCRH, PTPMT1, RPL13, SRSF11, DHX33,
WDR12, IPO7, UTP20, GARS1, WDR77, DDX23, SUPV3L1, ACTR2, TAF6, WARS1, CDC6, THAP1, EXOSC6, DHX8, RPAIN, RPL37A, NOL9, TMA16, RPS8, HNRNPH1, RPS19, GINS4, PPP1R7, NCAPH2, LETM1,
NUS1, AP2M1, CDC20, PPP1R8, PYROXD1, FNTB, PAM16, NUP205, MLST8, GPS1, PAXBP1, CHTF8, RBM25, CCT6A, ZMAT5, MMS19, FOXD4, IMP3, BRIX1, RPL5, ZCRB1, ALG14, SMG1, CFAP298, CHMP4B,
ELP2, FAM25G, POLR1B, NIFK, NDC80, ACTR10, BCAR1, UBE2N, COPS3, PMPCB, STX18, RPA3, U2AF2, WDHD1, CDK9, WDR5, PRPF38B, DPH3, WDR82, AFG3L2, ACTR6, RPS18, NOP56, HSPE1, NUF2,
GNL2, EMC7, MRPL10, POLD1, BRF2, VMA22, FDXR, EIF2B4, EIF3B, DDX42, NOP9, HNRNPM, NOP10, MFAP1, HAUS3, EP400, CTCF, SPCS3, CTNNBL1, SNRNP27, URM1, MIS18BP1, PPP6C, ZBTB35, GTF2A2,
SSRP1, RANGAP1, PSMB2, ZNF207, SNF8, TBL3, POLR3F, TRAPPC4, INTS4, IPO9, UBE2I, SEH1L, MCM4, SPC25, ILF2, GTF2H4, PSMC6, WDR7, RPLP1, PCID2, VARS2, ST20-MTHFS, TUBGCP3, CDC37, NDOR1,
KANSL3, EEF1A1, NLE1, NAE1, POLR2G, MAT2A, CINP, MAD2L2, HMGCS1, RPS14, RPS25, PDCD11, PSMC1, KRABD5, NRDE2, GEMIN5, TXNRD1, INTS5, SETD1A, ROMO1, NVL, KIF23, MOCS3, RAD21, TBCD,
NDUFAB1, RNMT, MED30, VMP1, ATP5F1B, RPS12, NOP16, RPL23A, SYMPK, AHCTF1, NOB1, GRPEL1, SRSF1, EIF5A, EXOSC2, INTS1, ATL2, CCT5, POLR1H, PSMD2, MTPAP, NUP160, PPAN, RAC1, YPEL5,
PKM, COPS4, RRN3, EIF2B5, JAZF1, PPP1R15B, NCBP1, HAUS4, MRPS23, LARS2, DAD1, RFT1, PSMD11, BYSL, TUBGCP5, PREB, SART3, NOC4L, SUPT6H, PPIE, KTI12, MRPL33, GTF3C6, OIP5, TSPYL5,
PFN1, DCTN6, POT1, TERF2, PI4KA, ELAC2, VMA12, TICRR, VHL, SNRNP70, RPAP1, SKIC8, DNM1L, TSG101, MRPL43, RPL35, DDX11, NOL6, CDCA5, BMS1, MCM3, PPIH, ZNHIT2, HSPE1-MOB4, TAMM41,
C19orf25, POTEG, FARSA, PES1, EFL1, ZNF559, HNRNPL, RPS3A, CRNKL1, PSMB7, GEMIN6, KRI1, RPN1, POLA2, ATP6V1E1, SRP68, NOP14, PPP1CA, GOSR2, RPA2, MSTO1, RPP30, EIF3D, TIMM9, SUPT16H,
RAD9A, IPO13, PSMD1, RPS23, ATF4, UBE2L3, PRORP, IPO11, EARS2, THOC7, PMF1, CHMP3, MRPL39, WDR1, SOCS3, DARS1, MRPS21, H2BC11, RPL38, VPS28, CPSF2, TRAPPC8, EIF3F, URI1, PTPN23,
NAPA, XRN2, DDX51, SRRM1, SLU7, RAB18, CACTIN, RICTOR, TUBGCP4, GINS3, HSCB, PCF11, PWP1, SNAPC2, CPSF3, NRF1, SEPSECS, CHCHD4, RPP40, DPF2, PDPK1, COPS8, CCNK, EIF4E, EIF3M,
RPS15, GRB2, NCAPD2, EWSR1, CHAF1A, HEATR1, RPL15, CSTF3, PPRC1, TOMM40, EXOSC5, SLC35B1, RBMXL1, RPS2, DHPS, DCTN2, AQR, TAF5, PTK2, SPRTN, MRPL57, INTS2, SART1, PGD, SLC7A6OS,
KAT8, KCMF1, PRPF40A, NELFA, UBA3, TIMM13, NHP2, DDX20, RPL26, MCMBP, NUBP2, ATP5ME, UTP18, EXOSC4, PDAP1, DNAJC11, TPI1, WDR3, CDAN1, SNUPN, SENP6, THG1L, CEBPZ, TIMM44, SNAPC3,
CHORDC1, LSG1, NR2C2AP, DYNLL1, ANKRD49, RPF2, PABPN1, INTS7, SF3B6, SRRM2, EBNA1BP2, XRCC3, PNPT1, ZC3H8, CCAR1, PPARGC1B, TOPBP1, PPIL4, CTR9, DOHH, ACTB, MNAT1, SRSF10, ILF3, KDM8,
VPS41, SNAPC4, MRPL27, CIAPIN1, VIRMA, POLR2K, NDUFS5, HSPA5, CMTR1, GET1, MRPL12, TPR, GET3, UFD1, NCAPG2, GTF2E1, METTL1, LRRC37A3, SUPT5H, NRBP1, GFM1, PLRG1, CEP131, SPCS2, LSM3,
DDX24, TBCA, UFM1, UPF2, GJA3, RGPD6, ZNG1B, C3orf38, PSMD12, ATR, STN1, TARS2, RBM19, SRP72, EXOSC10, UBA2, NBAS, MVD, EIF4B, IK, E4F1, UTP3, MAD2L1, ANAPC5, SMC4,
PPP1R10, SHQ1, NSMCE1, SYF2, AURKA, POLR2H, RBBP4, BAP1, RBM48, TUBGCP6, GNB1L, CTDP1, GTF3A, LSM4, H3C15, PRELID3B, MED22, RBM39, TLN1, TBCC, ORC5, CHMP5, ZFP90, MRPL45, MPHOSPH10,
MED4, XRCC5, PLA2G10, EMC1, AGAP6, SPDL1, CDK2, OR4F4, PFDN6, DDX18, NXF1, HAUS6, ILK, WWTR1, CNOT3, DENR, DNAJA3, MRPL49, ZNF254, MRPL14, YEATS4, CMPK1, TTK, KIN, IFITM3,
TUBA1B, GRWD1, HGS, POLR3E, LTV1, RNPS1, SNIP1, ESS2, NUDC, MRPL53, UTP6, CSTF1, PIK3C3, PYM1, BRF1, RTRAF, PGAM1, AARS2, TFIP11, RIOK1, MED18, RBBP5, TPX2, TOMM20, TRAIP,
NSA2, CUL1, EIF6, RPS7, DDOST, MRPL18, TAF1B, CYCS, WNK1, RRP1, SMC6, AK6, MRGBP, WTAP, MRPS11, TAF1A, POLRMT, TMED7, SOD2, NUCLEOLIN, HJURP, SNRPD3, DDX59, TMEM258, MRPS14,
RBM28, EEF2KMT, MRPS5, MRPL55, STX5, YBX1, GMPPB, HARS2, PTCD3, MRPS35, CHD4, NUP88, NAPG, AFG2A, SACM1L, SMARCA4, RIOK2, FARS2, METTL3, GTF3C2, MIS12, FMC1-LUC7L2, RPL34, RPS5, POLR3C,
EMC3, ARPC3, EEF1G, EIF3E, HMGN2, PPP1R2, QRSL1, USPL1, MEPCE, MRPS6, LCE1C, WDR24, CHCHD1, CDC73, SEC61G, TTI1, POLR2F, PELO, PPP1R11, PSMB1, ANAPC10, CRKL, TFDP1, TOE1, POLD2,
NUBP1, GTF2H1, RPL6, TXNL4B, NUP214, 729574, OR2T3, EIF1, LSM5, HYPK, PFDN1, RPE, RPL41, DAP3, METAP2, CDK11A, NUP35, CSNK1A1, LARS1, COPS2, SLC7A5, MRPS16, WDR70, SRCAP, EPN3,
FBXO5, DCTN3, GNL3, NOC2L, PSMC4, SCAP, MRTO4, OR5K2, KCTD10, ENO1, JUN, STRN, GALP, NUP107, MRPL35, EEFSEC, RPP14, RPL36, ATP6V1D, SPTSSA, MRPL51, TAF7, GBF1, DCTN4, KIF18B,
PFDN5, BNIP1, ATP5MF, RBAK-RBAKDN, VPS18, PPP1CB, NOL11, MED17, H2BC13, DHX16, GFER, OR1J1, KAT5, VEZT, TICAM2, PAF1, POLG, FIP1L1, CENPA, DNAAF10, USP8, PRPF3, XPO5, COASY, CENPT,
ANKRD20A2P, KRTAP4-2, TSEN54, GTF2F2, ABCF1, LSM11, RAB35, PDE4DIP, OR1E2, RAD51, MRPS10, NBEAL1, UBC, TTC4, H2BC4, ATP5F1E, C1QBP, NCAPH, RMP64, IFITM2, MRPL4, USP37, STRIP1, RAD51C, HAMP,
UBA52, RTF2, SMN2, TMED2, TPT1, CCNH, TMED8, BRD4, SDHD, NSUN4, TELO2, CBX1, ACIN1, CPSF6, CENPC, AQP7, FEN1, SKA3, ZNHIT3, DNAJC9, ADAT2, TOP1, FBXO42, PSMG3, GTF2H2C,
CNOT9, ACTR8, USP39, RAD17, CCNB1, NELFCD, DIS3, PLK4, KLC2, MRPS25, ERCC2, RARS1, ORC3, EXOSC7, ZSCAN20, GOLGA6A, MRPL41, RPL36AL, RARS2, LINC03124, SASS6, TIPIN, KRTAP5-7, RAD51D, PSME1,
LSM10, THAP11, ARGLU1, CWF19L2, POLR1F, POLR1E, NDC1, UPF1, COX7C, UBE2H, MFN2, TSFM, GPX4, TSLIG3B, HNRNPU, PRPF4, UQCRC2, MED26, NUP155, TIMM22, TAF8, DHX9, ERCC3, YEATS2, NPIPA5,
SRFBP1, CRLS1, PTPA, NUCB1, TRMT5, CHERP, MRPL46, EIF4G1, SDC1, MRPL16, NCKAP1, BUB1, RRP7A, PPY, SFSWAP, CTDNEP1, CUL3, TWNK, STRAP, C9orf78, OR1D2, INTS6, TFB2M, FXN, CCDC86,
SIN3A, UBA5, SARS2, ACLY, KANSL2, NCOA4, LRRC37B, FOXK1, PSTK, NSMCE3, TUBB8, UNC50, ARPC4, MRPL15, PPP2CA, MTG2, UBE2C, ARF6, UROD, SRP9, AASDHPPT, DDX6, TPRKB, ELMO2, EXOC3,
NOP53, NDUFB4, RNF14, UBAP1, POLG2, TAF10, PDCD6, SYT1, PSMC2, ZBTB17, ANAPC13, CWC27, MED21, CDC40, ZNF407, NUP98, PPIL2, MRPS24, COG2, GEMIN4, INTS8, FAM86B1, TRAPPC5, RPL17-C18orf32, ANAPC15,
RPAP2, XYLT2, ALG1L1P, ORC1, STAMBP, OSTC, TMEM184A, MRPS34, CCT7, FTSJ3, MBTPS1, ELP4, URB2, SRF, ATP5F1D, EXOC7, EIF5B, CHMP7, RMI1, DCLRE1B, RRP15, ZC3H18, CTU1, NOL12, TIMM23,
H2BC6, BCS1L, MRPL28, DDX1, GTF3C5, TUBA1A, SDHC, CCDC174, MAPKAP1, WDR25, SLC25A10, TFAM, RPL7L1, RFC4, PPP6R3, ANKRD11, ATP5F1C, ITGB7, VPS51, SMG5, DDX19B, MED6, UTP25, SMG6, FDPS,
H3C13, THOC3, CTC1, ALYREF, NUP62, TEDC1, RNF25, COA7, GSDMA, EIF3H, ZCCHC9, SLC25A37, SOX15, GLRX3, RBBP8, UTP11, RPL28, OR8D1, MRPL2, TBCE, E2F3, THOC1, NBPF3, CHGA, TBL1XR1,
MRPL17, DNAJC8, GEMIN7, ADSL, AKIRIN2, MRPL38, YAE1, MRPL20, CKS1B, COPE, HECTD1, SPDYE1, ZNF574, ISG20L2, OPA1, LURAP1L, YTHDF2, OTOP1, PPIA, LRPPRC, NPIPA1, CCDC59, RBM15, CENPS, VPS13D,
TERF1, UPF3A, SEM1, PSMG1, ENSA, VPS33A, OR2M3, ING3, ATP6V0D1, PNN, CFDP1, EXOSC9, NUDT4, HCRTR1, RRS1, FAAP20, NOM1, RUMY2, CFAP20, SLC35G6, LIMS1, MCM3AP, TIMM29, SDHB, ATP6V1H,
TAF1D, KIF2C, FNBP4, NOTCH2NLA, ELOVL1, AAMP, TRPM7, ARID1A, PARS2, HIRA, ZNF468, MRPS9, DSCR4, DSN1, COG4, RBM17, TSEN2, MRPL32, UNC45A, PLEKHN1, COG1, CHLSN, NFYB, PDCL, NKAPD1,
MIB1, SPTLC2, ATRIP, GGTLC2, BRAT1, KIFC1, MRPL47, NDUFB3, ARRB1, THOC5, MAGOH, RPAP3, CNOT1, YTHDC1, CRK, MRPL23, WDR46, PHF23, SKP1, LAMTOR2, ACACA, ETFB, DOLK, ATP6V1C1, MST1,
TNNT1, ARPC2, MYO1H, MYBBP1A, CHTOP, NPAT, ZNHIT6, TBC1D3B, BCLAF1, CYFIP1, ZNF236, MRPS7, SEPHS2, NCOR1, NSL1, HSPA13, YY1, SLC7A8, SCAF4, SSB, PSMD8, TRPV3, CD2BP2, MRE11, BCCIP,
ASB4, RANBP2, SUPT4H1, VPS72, ARHGEF7, TNNT2, HSP90B1, MRPS31, NOPCHAP1, ZNG1C, PKN2, CCDC144A, ZRANB2, DCTN1, CCDC144NL, NAA35, FCHO2, RPSA, KRT10, CWC25, GOLGA8K, NDUFAF8, SLC39A5, AGAP5, TTC1,
RPS27, MZT1, EEF1B2, RCC1L, FGF10, PAK2, PRAMEF17, MRPS18B, CAP1, SEC62, LEMD2, ZC3H13, SGSM2, NUDCD3, SLC2A1, DSCC1, CHTF18, PHAX, NUP153, SARNP, DBF4, TCOF1, SURF6, H2AC12, PLEKHG3,
CTAGE9, KDSR, INS, DPH1, STEAP3, TAF2, EMC4, SMARCC1, TRNP1, AURKAIP1, INTS15, CRIPTO, METAP1, AAAS, ESF1, TADA2A, PRRC2A, ARFRP1, KIF20A, GTF2H3, EXOC8, DDX19A, HMGCR, RPUSD4, MAEA,
BUD13, NFYC, SUGP1, AP2B1, MYADM, CDC42SE1, H2BC3, EGLN1, ZNF382, MKNK1, PRAMEF6, RAD52, HOXD13, COX5A, RNF40, EXOC5, NPEPPS, PXN, OXSM, UQCRFS1, MTG1, TACC3, PET117, KANSL1, COX5B,
CFL1, UBE2M, WDR26, RCL1, SDHA, XRCC2, VPS35, ZFP69B, TBP, HLA-C, GPAT2, FGFR1OP2, NAF1, NOS1AP, ZNF692, AHCY, DIDO1, PNO1, ZNF492, COG7, SMPDL3B, ORC4, PTPN11, EXOC4, KLHL11,
OR2T5, SCRN2, SLC25A26, NOL7, RHEB, PI4KB, GCN1, CYC1, WSCD2, NAGLU, HS6ST1, SNRNP40, MIPEP, SRP19, MRPL22, MED7, UBALD1, WDR33, VCL, SNRNP48, PRAMEF12, MRPL30, COG8, LENG8, NUP54,
PC, AATF, INPP5K, MRPS22, U2SURP, KMT2D, MRPL34, ISCA2, LCMT1, PABPN1L, MTF1, GPR61, SSBP1, DDX21, GTF3C1, KDM2A, COG6, SDAD1, C1D, ALG8, DR1, FOXM1, SUGT1, MIOS, MRPL3,
AGFG1, RNF8, RPS19BP1, SPATA31A6, OR8A1, HAUS8, RPN2, FBLIM1, NDUFB10, TBC1D28, NOLC1, PEF1, CPOX, ACO2, PRKRIP1, TRMT61A, STARD7, BRCA1, MYH9, NDUFA10, PPM1E, BOP1, H2AC18, RSAD1, H2BC14,
COA6, FOSL1, GNB1, GTF2H2, MRPS18A, BRD8, GMPS, ZNF317, DLG1, INTS14, FAM32A, IYD, GTF2A1, OR6F1, WRAP53, RBM42, PISD, CDRT15P3, DICER1, RBM4, TRMT10C, TMX2, NOL8, ST20, SRRT,
PCYT1A, MRPL19, KRT16, MCRS1, SMC5, ELL, EMC6, DCPS, ZBTB4, RNF20, BTBD9, TRIT1, JMJD6, INO80B, NDUFS1, CENPS-CORT, RPF1, MRPS26, UTP23, PSD4, SDHAF2, ESPN, CHMP1A, TPP2, DNLZ,
PDCD7, OR11H1, ACHE, ATMIN, EPC1, KPNA6, OLFML3, PTCD1, KRTAP10-9, RTTN, ZNF232, ATP5PD, PTPN1, TVP23C, PTAR1, HAPLN2, TFB1M, ZW10, TEX10, MRPS12, ARID3A, ANKRD36, CMKLR1, SUMO2, BARD1,
ACTR3, CENPL, SRPRA, SLC25A3, SLC35G3, GABARAP, TNS3, ICE1, GLTPD2, MED20, ATP5PB, H2AC13, DDX17, OR2T29, PCBP2, LMNA, PDS5B, UBE4B, TTF2, PPA2, CEP43, CPNE7, FRG2, ATP5MG, TMSB10,
SLC16A1, MRPS2, ZNF728, BDP1, TOM1L2, COQ4, RRP36, TUSC3, UBQLN4, DDX27, PSG8, DDX5, TSEN34, HUS1, KRTAP5-9, TM7SF2, PNKP, GSTT2B, SAMD4A, TKT, RSRC2, EDC4, CHD8, TBC1D20, UQCRC1,
OR7D4, RARRES2, LMAN2, PSME3, RINT1, TEPSIN, RTF1, DDI2, OVCA2, REV3L, NUMA1, FLII, MOG, PPIAL4G, TIPARP, DNAJA1, PMVK, TIMCC, WBP1, CADM4, LGALS9B, CEP85, TP53RK, CHCHD2, TUBA4A,
EXOSC1, KRT18, FKBP3, DYNC1LI2, H2AC4, POP7, POGZ, KLF16, GNB2, CORO7-PAM16, ERVW-1, KCTD11, NDE1, HNRNPR, RAC3, GTF3C3, ZNF217, RPIA, DMRTA2, BHMT2, GOLGA6L10, CBLL1, OR4E2, CLSPN, CENPH,
BOD1L1, SPTLC1, POP1, TTI2, DEK, CNN2, NPB, DERL2, POTEI, BTF3L4, DHX36, ZZZ3, ERICH6B, MRPL40, PABIR1, POLE3, IGSF3, KNL1, NPM1, WARS2, IFT70A, NDUFA11, ATP5F1A, ZNF442, ATPAF2,
MAX, MRPL24, CS, MRPL44, PSMG2, SLC9B1, FCGR1BP, H2AC6, IFNLR1, MRPL9, SLC38A7, WDR83, MRPS27, MTERF4, ANGEL1, GTF2E2, RPL13A, CENPE, DPH6, CXCL14, SPDYE2, ZNF593, VPS4A, COX17, WDR4,
RHOQ, AIDA, SAMM50, LINC03040, NFATC2IP, ATP5PO, H2AX, ARGFX, PSMD9, IDI2, NGDN, OR2A1, NDUFS2, MRPL54, USP6, UBXN4, DVL1, NSMCE4A, INTS12, SEC61B, DPY19L2, TUBD1, POLR3D, LOC7795, DDX46,
PHACTR4, ACTR1B, MRM2, KATNB1, CYS1, LSP1, CCDC43, CAMLG, TSLIG1, HOXB13

Cells: BT-549 (Mammary Gland Tumor Cell Line)
Setup: Timecourse, 21 Days
Phenotype: cell proliferation
